# Genetic Determinants Pioneer Binding GSE90455 1

Organism: Homo sapiens
Source: Enrichr library RNAseq Automatic GEO Signatures Human
Set type: genes differentially expressed between conditions of a GEO RNA-seq study

Up-regulated or higher (250):
KCNT2, CACNA1I, GDF15, TRIM14, PML, TCN2, RIGI, CSRNP3, HEY1, PKD1P1, TREX1, MAP4K3, RTP4, ST7, USP18, NCOA7, LAP3, NMI, ATF3, FLCN, ARHGEF6, TMEM164, GAA, SLC26A7, CFH,
DTX3L, VAMP2, GRAMD2B, SAT1, KRTAP1-3, SAMD9L, EIF3EP1, CD302, GPNMB, TMEM64, AHR, TBX15, MYD88, HS1BP3, SLC67A1, FOXN3, SLFN5, IFI6, NPIPA1, TAP1, CREBRF, DIXDC1, HS3ST5, IFITM2, PLCD3,
ERAP1, ABCA7, ARHGAP42, DGLUCY, JMY, CHD2, ETV1, KLF9, NIPSNAP3A, TP53INP1, TMEM140, TBXAS1, FST, SLC15A3, OAS3, ADCY7, PPP1R3B, MIA3, TRANK1, PPP1R15A, MAN1A1, RNF19B, PHC1, IFI16, CHRNA1,
OAS1, WARS1, SMTNL1, PARP14, KIAA1755, RBM43, ANO7L1, GMPR, TRIM5, IFIT2, IFI35, ASNS, H4C14, F2RL1, XAF1, SECTM1, PSMB8, IFITM3, H2AC6, NEU1, EIF2AK2, NFIL3, ATOSA, HLA-E, SYNE1,
IFIH1, ALDH7A1, TUBE1, IRF7, RGL1, SDC2, HERC6, TMEM25, PTGES, KDM5B, PLA2G4A, HLA-C, TRIM21, BCL2L11, UBA7, BST2, JAG1, BTN3A2, RP11-1212A22.1, ZNFX1, AC138969.4, PLSCR1, UNC13B, PBXIP1, BTN3A1,
CEBPG, GTF2IRD2B, HEXA, ITGA1, IFIT5, RP11-958N24.1, IFIT1, OAS2, PPARG, DDX60, HHAT, BBS1, ECH1, CADPS2, B2M, BBC3, VLDLR, TNFRSF10A, EPHA4, PSAT1, IFI44, TMTC2, IL1RAP, KHDC1L, TRIM69,
IFI27, MANBA, IFIT3, CMKLR2, LIF, MATN3, DLX2, CRELD1, SVIL, NIPAL2, ARHGAP20, SIX1, HLA-B, DHX58, THEMIS2, PARP6, CTSO, HELZ2, AC010091.1, DBNDD1, ATP6V0A1, LY6E, SLC43A2, CPQ, CBLB,
NREP, PLCE1, TRPM4, DDX60L, AKAP9, TTC28, AKAP12, SLC12A6, RPSAP41, SOX4, MATN2, STAT2, ME3, CTD-2521M24.13, ANXA4, KIAA0319L, TCEA3, HIP1R, SERTAD4, IRF9, PARP9, TRIB1, PLEKHA4, BTN3A3, SNTB1,
CAMK2D, PNPT1, ZNF532, CTSK, CHAC1, MX1, ARSA, IFI44L, ARRDC3, PHF11, TCF7L2, CBFA2T2, SP110, SPTLC2, SP100, F2RL2, UAP1L1, TAP2, ISG15, TRIM22, CDH24, TANC1, MR1, UBE2L6, COL10A1,
CPM, OASL, IFITM1, PARP10, VSIG10L, DDX10, FOXA2, EPSTI1, ST3GAL1, SHFL, SAMHD1, SLC38A4, SAMD9, MX2, GCLC, TMEM132A, CPEB2, KLHL24, FYN, ASAH1, MDK, STAT1, ADAR, SESN2, APOL6

Down-regulated or lower (250):
ACAT2, ACO1, ACTL6A, ADAM19, ADAMTS12, ADAMTS2, ADGRA3, ALPK2, AMMECR1, ANKRD13A, ANLN, ANP32B, ANP32E, ARHGAP11A, ASPM, ATAD3A, ATAD3B, AURKA, BIRC5, BOP1, BUB1, BUB1B, BUB3, C12orf75, C1QBP,
CACYBP, CAV1, CCDC18, CCDC86, CCNA2, CCNB1, CCNB2, CCT3, CDC20, CDC25C, CDCA3, CDCA4, CDCA5, CDCA7, CDCA8, CDKN3, CENPA, CENPE, CENPF, CENPO, CEP55, CERK, CKAP2, CKAP2L, CKS1B,
CKS2, CNTROB, COL13A1, COPS6, COTL1, CTNNAL1, DARS2, DCBLD1, DDX39A, DEPDC1, DHFR, DIO2, DKC1, DLGAP5, DONSON, DSEL, DTYMK, EBNA1BP2, EFHD2, EIF5A, ELK3, ERCC6, ESPL1, FADS3, FAM20C,
FBL, FCRLA, FCRLB, FH, FHL1, FHOD1, FOXM1, GALE, GAS2L3, GCLM, GINS4, GJA5, GJC1, GNG10, GRAMD1B, GTSE1, H2AX, H2AZ1, H2AZ2, HELLS, HERC4, HMGB1, HMGB3, HMMR, HNRNPAB,
HNRNPL, HOMER3, HS3ST3A1, IL11, IPO5, JPT2, KIAA1549L, KIF14, KIF20A, KIF22, KIF2C, KIF4A, KIRREL3, KNSTRN, KRT34, KRTAP1-5, LBR, LIMS4, LMNB1, LPXN, LRP8, LSM4, MAD2L1, MAPKAPK3, MARCHF3,
MCM2, MCM5, MCM7, MGAT5, MIS18A, MITF, MKI67, MOK, MRTO4, MTHFD1, MXD3, MYBL1, MYPN, NCAPD2, NCS1, NDC1, NDC80, NEK2, NME1, NRGN, NUF2, NUP62, ODF2, OXCT1, OXTR,
PA2G4, PBK, PEA15, PIMREG, PKMYT1, PLAT, PLAUR, PLIN3, PLK1, POLA1, PPM1G, PPP1R14B, PRC1, PRDX1, PRDX6, PRIM1, PRKAR2A, PRNP, PRPS2, PRR11, PSG1, PSG5, PSMC5, PSMD2, PSRC1,
PTTG1, RAB3B, RACGAP1, RAD18, RAN, RANBP1, RBBP7, RCC1, RFLNB, RGMB, RNASEH2A, RP11-673C5.1, RPS6KA4, RPS7, RRM1, RUVBL1, RUVBL2, SACK1D, SAPCD2, SCN9A, SHCBP1, SKA3, SKP2, SLC25A5, SLC29A1,
SLC9A7, SMC2, SMS, SMTN, SNRPE, SNRPG, SOCS5, SPAG5, SPC24, SPHK1, SRRT, SRSF2, SSRP1, SSTR1, TACC3, TAGLN2, TELO2, TGM2, THOP1, THY1, TIMM21, TIPE1, TK1, TMEM158, TMPO,
TNFRSF10D, TNFSF18, TOMM40, TOP2A, TPST2, TPX2, TRBC2, TRIP13, TROAP, TTK, TTLL12, TUBA1B, TUBB4B, TUBB6, TUBG1, TYMS, UBE2C, UBE2S, UCK2, UHRF1, VDAC3, VEGFC, WDR62, XDH, ZNF367

Study: GSE90455
